Gene list: thiamazole-4372
Species: Homo sapiens
Database: Harmonizome dataset CMAP Signatures of Differentially Expressed Genes for Small Molecules
Set type: small molecule perturbation
Association: gene-small molecule associations by differential expression of gene following small molecule perturbation
Measurement: gene expression by microarray

Increased expression (99):
- ACVR1B (activin A receptor type 1B)
- ADGRB3 (adhesion G protein-coupled receptor B3)
- AKAP1 (A-kinase anchoring protein 1)
- AKR1C1 (aldo-keto reductase family 1 member C1)
- ANKLE2 (ankyrin repeat and LEM domain containing 2)
- AP1S1 (adaptor related protein complex 1 subunit sigma 1)
- APAF1 (apoptotic peptidase activating factor 1)
- ATXN7L1 (ataxin 7 like 1)
- BAX (BCL2 associated X, apoptosis regulator)
- BMP15 (bone morphogenetic protein 15)
- BRF1 (BRF1 general transcription factor IIIB subunit)
- BTN3A1 (butyrophilin subfamily 3 member A1)
- BUB1 (BUB1 mitotic checkpoint serine/threonine kinase)
- CCNJL (cyclin J like)
- CD48 (CD48 molecule)
- CDC42BPA (CDC42 binding protein kinase alpha)
- CDH16 (cadherin 16)
- CPEB1 (cytoplasmic polyadenylation element binding protein 1)
- CSTF2T (cleavage stimulation factor subunit 2 tau variant)
- CT62 (cancer/testis associated 62)
- DEFA4 (defensin alpha 4)
- DIO2 (iodothyronine deiodinase 2)
- DOCK6 (dedicator of cytokinesis 6)
- DRD2 (dopamine receptor D2)
- DSC3 (desmocollin 3)
- EMID1 (EMI domain containing 1)
- EN2 (engrailed homeobox 2)
- EPHA5 (EPH receptor A5)
- ERBB2 (erb-b2 receptor tyrosine kinase 2)
- FAM171A1 (family with sequence similarity 171 member A1)
- FASN (fatty acid synthase)
- FCN1 (ficolin 1)
- FGFBP1 (fibroblast growth factor binding protein 1)
- FMO5 (flavin containing dimethylaniline monoxygenase 5)
- FRAS1 (Fraser extracellular matrix complex subunit 1)
- FUT6 (fucosyltransferase 6)
- GABBR1 (gamma-aminobutyric acid type B receptor subunit 1)
- GK (glycerol kinase)
- GLIPR1 (GLI pathogenesis related 1)
- GPLD1 (glycosylphosphatidylinositol specific phospholipase D1)
- GPR135 (G protein-coupled receptor 135)
- HCN2 (hyperpolarization activated cyclic nucleotide gated potassium and sodium channel 2)
- HERC5 (HECT and RLD domain containing E3 ubiquitin protein ligase 5)
- HIF3A (hypoxia inducible factor 3 subunit alpha)
- HOXB9 (homeobox B9)
- HPGD (15-hydroxyprostaglandin dehydrogenase)
- HYAL1 (hyaluronidase 1)
- ICOSLG (inducible T cell costimulator ligand)
- IFIT1 (interferon induced protein with tetratricopeptide repeats 1)
- IGFBP5 (insulin like growth factor binding protein 5)
- IGLJ3 (immunoglobulin lambda joining 3)
- ITGB8 (integrin subunit beta 8)
- ITPR2 (inositol 1,4,5-trisphosphate receptor type 2)
- KCNAB1 (potassium voltage-gated channel subfamily A regulatory beta subunit 1)
- KRT75 (keratin 75)
- LINC02249 (long independently transcribed non-coding RNA 2249)
- LLPH (LLP homolog, long-term synaptic facilitation factor)
- LMO7 (LIM domain 7)
- LOXL2 (lysyl oxidase like 2)
- LRRC75B (leucine rich repeat containing 75B)
- MIER2 (MIER family member 2)
- MORN1 (MORN repeat containing 1)
- MYT1 (myelin transcription factor 1)
- NCDN (neurochondrin)
- NKX2-8 (NK2 homeobox 8)
- OAS1 (2'-5'-oligoadenylate synthetase 1)
- OR2H2 (olfactory receptor family 2 subfamily H member 2)
- PCDHGA3 (protocadherin gamma subfamily A, 3)
- PCDHGA8 (protocadherin gamma subfamily A, 8)
- PDE10A (phosphodiesterase 10A)
- PDLIM5 (PDZ and LIM domain 5)
- PHLDA1 (pleckstrin homology like domain family A member 1)
- PIK3CD (phosphatidylinositol-4,5-bisphosphate 3-kinase catalytic subunit delta)
- PLEKHG3 (pleckstrin homology and RhoGEF domain containing G3)
- PPP2CB (protein phosphatase 2 catalytic subunit beta)
- PPP3R1 (protein phosphatase 3 regulatory subunit B, alpha)
- PURG (purine rich element binding protein G)
- QTGAL (queuosine-tRNA galactosyltransferase)
- RASL10A (RAS like family 10 member A)
- REC8 (REC8 meiotic cohesin complex component)
- RHAG (Rh associated glycoprotein)
- RUNDC3A (RUN domain containing 3A)
- SAMD4A (sterile alpha motif domain containing 4A)
- SLC15A1 (solute carrier family 15 member 1)
- SLC1A7 (solute carrier family 1 member 7)
- SLC24A1 (solute carrier family 24 member 1)
- SLC5A7 (solute carrier family 5 member 7)
- SORBS1 (sorbin and SH3 domain containing 1)
- TCF4 (transcription factor 4)
- TDRD12 (tudor domain containing 12)
- TPMT (thiopurine S-methyltransferase)
- TTC38 (tetratricopeptide repeat domain 38)
- USP22 (ubiquitin specific peptidase 22)
- VCAN (versican)
- VTCN1 (V-set domain containing T cell activation inhibitor 1)
- WSCD2 (WSC domain sialate O sulfotransferase 2)
- YOD1 (YOD1 deubiquitinase)
- ZNF236 (zinc finger protein 236)
- ZNF76 (zinc finger protein 76)

Decreased expression (98):
- ACADS (acyl-CoA dehydrogenase short chain)
- ALPK1 (alpha kinase 1)
- ARHGEF17 (Rho guanine nucleotide exchange factor 17)
- ATP2A1 (ATPase sarcoplasmic/endoplasmic reticulum Ca2+ transporting 1)
- BIRC7 (baculoviral IAP repeat containing 7)
- C1QB (complement C1q B chain)
- CACNA1H (calcium voltage-gated channel subunit alpha1 H)
- CCDC134 (coiled-coil domain containing 134)
- CCZ1B (CCZ1B vacuolar protein trafficking and biogenesis associated)
- CDC42EP1 (CDC42 effector protein 1)
- CFHR4 (complement factor H related 4)
- CGA (glycoprotein hormones, alpha polypeptide)
- CLCN6 (Cl-/H+ antiporter 6)
- CNPY4 (canopy FGF signaling regulator 4)
- CRLF1 (cytokine receptor like factor 1)
- CRYGC (crystallin gamma C)
- CXXC4 (CXXC finger protein 4)
- DAGLA (diacylglycerol lipase alpha)
- DEF6 (DEF6 guanine nucleotide exchange factor)
- DLK2 (delta like non-canonical Notch ligand 2)
- DMTN (dematin actin binding protein)
- DNAJC28 (DnaJ heat shock protein family (Hsp40) member C28)
- DPY19L1P1 (DPY19L1 pseudogene 1)
- DYRK3 (dual specificity tyrosine phosphorylation regulated kinase 3)
- ELSPBP1 (epididymal sperm binding protein 1)
- ERO1B (endoplasmic reticulum oxidoreductase 1 beta)
- FBXO4 (F-box protein 4)
- GASK1B (golgi associated kinase 1B)
- GFI1 (growth factor independent 1 transcriptional repressor)
- GFPT2 (glutamine--fructose-6-phosphate transaminase 2)
- GNG4 (G protein subunit gamma 4)
- GNG7 (G protein subunit gamma 7)
- GPRC5D (G protein-coupled receptor class C group 5 member D)
- H2AC14 (H2A clustered histone 14)
- HAMP (hepcidin antimicrobial peptide)
- HCN4 (hyperpolarization activated cyclic nucleotide gated potassium channel 4)
- HDAC7 (histone deacetylase 7)
- HEY2 (hes related family bHLH transcription factor with YRPW motif 2)
- HIVEP3 (HIVEP zinc finger 3)
- HOXA4 (homeobox A4)
- ICAM4 (intercellular adhesion molecule 4 (Landsteiner-Wiener blood group))
- IFI27 (interferon alpha inducible protein 27)
- IGSF6 (immunoglobulin superfamily member 6)
- INKA2 (inka box actin regulator 2)
- ITIH2 (inter-alpha-trypsin inhibitor heavy chain 2)
- ITM2C (integral membrane protein 2C)
- KBTBD11 (kelch repeat and BTB domain containing 11)
- KCNK5 (potassium two pore domain channel subfamily K member 5)
- KCNS1 (potassium voltage-gated channel modifier subfamily S member 1)
- KHDRBS3 (KH RNA binding domain containing, signal transduction associated 3)
- KRT16 (keratin 16)
- KRT6B (keratin 6B)
- LGALS9 (galectin 9)
- LMTK2 (lemur tail kinase 2)
- LOC390998
- LY6D (lymphocyte antigen 6 family member D)
- MAP3K20 (mitogen-activated protein kinase kinase kinase 20)
- MCOLN3 (mucolipin TRP cation channel 3)
- ODAD2 (outer dynein arm docking complex subunit 2)
- PADI3 (peptidyl arginine deiminase 3)
- PARP3 (poly(ADP-ribose) polymerase family member 3)
- PAX9 (paired box 9)
- PCDH17 (protocadherin 17)
- PCDHB13 (protocadherin beta 13)
- PDE8B (phosphodiesterase 8B)
- PDK1 (pyruvate dehydrogenase kinase 1)
- PDK4 (pyruvate dehydrogenase kinase 4)
- PDPR (pyruvate dehydrogenase phosphatase regulatory subunit)
- PGGHG (protein-glucosylgalactosylhydroxylysine glucosidase)
- PLAC1 (placenta associated 1)
- POLH (DNA polymerase eta)
- PTPRS (protein tyrosine phosphatase receptor type S)
- REM1 (RRAD and GEM like GTPase 1)
- RND1 (Rho family GTPase 1)
- RNF126P1 (ring finger protein 126 pseudogene 1)
- RSPH14 (radial spoke head 14 homolog)
- S100A7 (S100 calcium binding protein A7)
- SAYSD1 (SAYSVFN motif domain containing 1)
- SELL (selectin L)
- SERPINB5 (serpin family B member 5)
- SLC52A1 (solute carrier family 52 member 1)
- SLPI (secretory leukocyte peptidase inhibitor)
- STAG3 (STAG3 cohesin complex component)
- STIM1 (stromal interaction molecule 1)
- STON1 (stonin 1)
- TBX19 (T-box transcription factor 19)
- TEX14 (testis expressed 14, intercellular bridge forming factor)
- THBS3 (thrombospondin 3)
- TLE2 (TLE family member 2, transcriptional corepressor)
- TM4SF4 (transmembrane 4 L six family member 4)
- TMC5 (transmembrane channel like 5)
- TTLL1 (TTL family tubulin polyglutamylase complex subunit L1)
- TUBA4B (tubulin alpha 4b)
- VEZT (vezatin, adherens junctions transmembrane protein)
- WFDC2 (WAP four-disulfide core domain 2)
- ZFHX4 (zinc finger homeobox 4)
- ZNF532 (zinc finger protein 532)
- ZNF574 (zinc finger protein 574)
